Organism: Homo sapiens
Source: Enrichr library LINCS L1000 Chem Pert Consensus Sigs
Set type: genes differentially expressed after treatment with a drug or compound
Resource: https://maayanlab.cloud/sigcom-lincs/#/Download

Up-regulated or higher (249):
AACS ABCC3 ABLIM1 ACAT2 ACKR4 ACSL1 ACSL4 ADO AGT AHNAK2 AK4 AKR1B10 AKR1C3 AKR7A2 ALB ALDH2 ALDH3A1 ALDH3A2 ALDOB ALDOC ALOX5 ANK2 ANKRD10 ANXA4 APOLD1
AQP9 ASPH BBOX1 BEX1 BIK CA12 CAPG CCL20 CCN3 CD9 CDH2 CDKN1B CEACAM6 CEMIP CES1 CES2 CHEK1 CHN2 CLCA1 COL15A1 CRABP2 CRYBG1 CRYL1 CTBS CTSH
CXADR CYP1B1 CYP4F3 CYP51A1 DCT DDAH1 DDIT4 DEFA5 DEFA6 DHCR24 DHCR7 DHRS2 DZIP1 EBP ECM1 EFR3A ELOVL6 EMX2 ENO2 ENTPD1 EPHX1 ERG28 EVI2A F5 FABP1
FABP7 FADS1 FADS2 FARP1 FASN FDFT1 FDPS FGB FGFR3 FUCA1 FXYD2 G6PD GABRE GATM GDF15 GK GM2A GNPDA1 GPNMB GPX2 GREM1 GSTA1 GSTA4 HACD1 HAL
HEPH HMG20B HMGCR HMGCS1 HMOX1 HOPX HPCAL1 HSD17B7 HTR2B IDH1 IDI1 IGF2BP3 IGFBP5 IL17RB INSIG1 INSIG2 INSR IPO13 IRS2 JUND KCNJ16 KRT81 LBH LDLR LGALS4
LIPA LRP4 LRRC8D LSS MAGEA12 MAGEA3 MAGEA6 ME1 MGAM MICA MICB MITF MMP11 MMP3 MS4A1 MSMO1 MTMR11 MVD MXRA5 MYB MYO1D NDUFB1 NMI NOL3 NPC2
NQO1 NSDHL NTS NUPR1 ORAI3 PAH PANK3 PAX5 PDGFC PDK4 PDZK1 PDZK1IP1 PEG10 PEPD PHKA1 PHYH PIPOX PKM PLAAT3 PMEL PNMA2 PNPLA3 PRAME QPCT QPRT
RAB29 RAB38 RAMP1 RASGRP1 RASSF2 RDH11 REG1A REG3A RHOBTB1 RMND5A RNF128 RP2 RUBCNL S100A10 S100A11 SC5D SCD SCNN1A SELENOP SERPINA1 SGCE SGK1 SH3BGRL SLC25A1 SLC27A2
SLC2A6 SLC38A1 SLC47A1 SLC67A1 SLC7A11 SLCO3A1 SPINK1 SPINK4 SPINT2 SPP1 SQLE SREBF2 STK26 STX7 SWAP70 SYNE2 SYNGR2 TCEAL9 TFF3 TGFA TGIF1 THBS2 TKTL1 TLR4 TM4SF4
TM7SF2 TMEM97 TNFSF10 TNS3 TOB1 TPCN1 TPP1 TRAF5 TRIB2 TRIM2 TRIM38 TSC22D3 TSPAN4 TSPAN6 TST TUFT1 TYRP1 VDR VSNL1 WASHC4 WT1 ZBTB18 ZDHHC11 ZNF395

Down-regulated or lower (246):
ABCA8, ABCF2, ABCG2, ACSL5, ACTC1, ADAMTS1, ADGRL4, AHSP, AIM2, AK1, ALAS2, ALDH1A3, ALOX5AP, ANXA1, ANXA6, APBB2, APOL3, ATP2B4, ATP5F1B, ATP5F1D, ATP8A1, B4GALT3, BANK1, BIN1, BMP2,
BOP1, CA2, CACNA2D2, CAP1, CAPN2, CAPRIN1, CASP2, CCL4, CCT2, CCT4, CD14, CD200, CD38, CD69, CD93, CD96, CDC20, CDC27, CFAP20, CHST15, CITED2, COG7, CORO1A, CRLF1, CSE1L,
CSGALNACT1, CSRP1, CUL1, CYBA, CYC1, CYCS, CYTIP, DDX39A, DHX29, DIPK1A, DLC1, DMAC2, DNAJA1, DNAJB1, DNAJC7, EDF1, EFEMP1, EFNB2, EIF3B, EIF5A, ELAVL4, ENC1, ENPP1, EPB42, ERG,
FASTKD5, FKBP11, FLRT3, FOSB, FRZB, FSCN1, GBP1, GIMAP4, GLIPR1, GPATCH8, GPM6B, GPX7, GRK5, GUCY1A1, GYS1, GZMB, HAPLN1, HAT1, HBB, HBD, HEY1, HIGD1A, HMBS, HMGB2, HNRNPM,
HSPA1A, HSPA5, HSPA8, HSPH1, ID1, ID3, ID4, IDH3A, IDO1, IFRD2, IMPDH2, INSM1, IRF1, IRF8, ITGA5, JCHAIN, KIF20A, KLF5, KLHL21, LAMA4, LMNB2, LPL, LTF, LXN, MAPK1IP1L,
MATN2, MCM7, MPZL2, MRPS2, MSX1, MT1M, MTERF3, NELFB, NELL2, NFATC3, NID2, NLGN4X, NLRP2, NOP56, NPY, NR4A2, NUDT4, NUTF2, NVL, ODC1, ORC5, P2RY14, PAK3, PDE4B, PENK,
PITRM1, PKIA, PLA2G2A, PLAC8, PLEK, PLK2, PLPP3, PMPCA, PNO1, PPID, PPP1R14B, PPP1R15A, PPP2R5E, PRDX2, PRKCB, PRMT1, PROM1, PRPF4, PSMC3, PSMD1, PSMD2, PSMD6, PTCH1, PTDSS1, PTPRN2,
PXMP2, RAD23B, RAP1GAP2, RAP1GDS1, RASSF1, RBM14, RBMX, RBP1, RCAN1, REEP1, RFTN1, RGCC, RGS4, RIPK2, RNF11, RPL26L1, RTN1, SCG2, SCGB2A1, SELE, SELENOW, SERPINA3, SET, SFPQ, SIX2,
SLAMF7, SLC26A2, SLC4A1, SLN, SLPI, SNAI2, SNTB2, SORBS1, SRGN, SRM, SRP72, SRPRA, SRSF7, STMN2, STOM, STT3A, STUB1, TAGLN, TAGLN3, TAP1, TARP, TCP1, TEK, TENT5A, TENT5C,
TFPI2, TMOD1, TMSB15A, TNFAIP3, TOE1, TRA2B, TSPAN13, TUBB3, TUBB4B, U2AF1, UAP1, UBAC1, UBE2S, VAMP8, VPS28, VPS51, VRK2, XPNPEP1, XYLT1, YWHAQ, ZW10

Set: Flupentixol
